Organism: Homo sapiens
Source: Harmonizome dataset NIBR DRUG-seq U2OS MoA Box Gene Expression Profiles
Set type: drug perturbation
Association: gene-drug perturbation associations by differential expression of gene following drug perturbation
Measurement: gene expression by RNA-seq

Increased expression (6):
- ALDH7A1 (aldehyde dehydrogenase 7 family member A1)
- EIF3F (eukaryotic translation initiation factor 3 subunit F)
- VIM (vimentin)
- GNG5 (G protein subunit gamma 5)
- EIF2AK3 (eukaryotic translation initiation factor 2 alpha kinase 3)
- MYL2 (myosin light chain 2)

Decreased expression (7):
- ENKD1 (enkurin domain containing 1)
- GET3 (guided entry of tail-anchored proteins factor 3, ATPase)
- RTN3 (reticulon 3)
- BCAS4 (breast carcinoma amplified sequence 4)
- GTPBP6 (GTP binding protein 6)
- LTBP4 (latent transforming growth factor beta binding protein 4)
- RTF1 (RTF1 homolog, Paf1/RNA polymerase II complex component)

Gene list: AB-09-EA37_0.01uM
Dose=0.01uM (Novartis)
